Organism: Mus musculus
Source: Enrichr library TF Perturbations Followed by Expression
Set type: genes differentially expressed after knockdown, knockout, mutation or overexpression of the named gene
Resource: http://www.ncbi.nlm.nih.gov/geo/

Up-regulated or higher (275):
Abcc9 Acot13 Acta1 Acta2 Actb Actg1 Actn4 Actr3 Akr1a1 Aldoa Anapc13 Anp32b Apln Atp5f1b Atp5mf Atp5mk Atp5pb Atp5pd Atp5po Atp6ap1 B2m Bex1 Blvrb Btg1 Calm1
Calu Canx Capza2 Casq1 Cav1 Cavin2 Cbx3 Ccng1 Ccni Cdh2 Cetn3 Cfl2 Chchd10 Ciao2a Cisd1 Ckb Clic4 Clu Cmpk1 Cnn3 Col3a1 Col4a5 Col5a2 Col6a1 Col6a2
Cox17 Cox20 Cox5a Cox7a1 Cox7a2 Coxfa4 Cpe Crip1 Ctnna1 Cyb5a Dbi Dennd5a Dhrs7c Dlat Dpt Dstn Dync1i2 Dynlrb1 E2f5 Eef1a1 Eef1b2 Eif3e Eif4a2 Eif4g2 Eln
Emp1 Eng Ero1a Fabp5 Fam81a Fermt2 Fhl1 Fhl2 Fkbp9 Flnb Fsd2 Fth1 Gars1 Gja1 Cycs Gng11 Gng5 Golm1 Got1 Gpc3 Grsf1 Gsn Gyg1 H1f0 Hacd1
Hey2 Hipk3 Hmgb1 Hmgn1 Hnrnpa2b1 Hnrnph2 Hnrnpk Hopx Hspa5 Hspa8 Hspb6 Hspb7 Igf2 Igfbp5 Il2 Inpp5a Itm2a Bri3 Ivns1abp Josd2 Klhl9 Kpna2 Lamp2 Lamtor1 Lamtor3
Lgals1 Limd1 Lpl Lum Matr3 Mdh2 Mest Mff Mmp2 Morf4l2 Mpc1 Mpc2 Mrpl30 Mrpl34 Mrpl39 Mrps18c MT2A Mxra8 Myadm Myh6 Myl1 Myl2 Myl7 Myoz2 Myzap
Naa20 Naca Nckap1 Ndrg4 Ndufa1 Ndufa12 Ndufa13 Ndufa6 Ndufb10 Ndufb11 Ndufb5 Ndufb6 Ndufc1 Nfe2l1 Nme2 Nmrk2 Npm1 Nppa Nutf2 Oat Pabpc4 Pam Parm1 Pdlim3 Perp
Pfn1 Pgam5 Pgk1 Phyh Pkm Polr2k Ppia Ppp1cb Ppp1r14c Ppp1r1b Ppp1r3c Ppp2r1a Prkaca Psma3 Psmb2 Psmd6 Ptgfrn Pygb Qrich1 Rab5a Rabac1 Ran Rbbp4 Rbbp7 Rbm20
Rbpms2 Rdx Rheb Rhoa Rhoq Rnf145 Rpl10 Rpl13a Rpl22 Rpl26 Rpl34 Rpl35 Rpl36 Rpl36a Rpl9 Rps11 Rps12 Rps13 Rps2 Rps20 Rps24 Rps27a Rps28 Rps29 Rps4x
S100a1 S100a13 Sem1 Septin7 Serpinh1 Sfr1 Sgk1 Slain2 Slc16a3 Slc25a4 Smpx Snrpe Snta1 Sorbs2 Sparc Spr Srl Svil Swi5 Tceal8 Tceal9 Tecrl Tle5 Tmem165 Tmem176b
Tmem51 Tmsb10 Tmsb4x Tmx2 Tnnt2 Tomm20 Tpi1 Tpt1 Trdn Trim63 Tsen34 Tuba1a Tuba1b Tubb2b Unc45b Uqcr11 Uqcrb Uqcrc1 Vbp1 Vdac3 Vim Wasf2 Yars1 Ybx3 Ywhae

Down-regulated or lower (255):
Serf2, Dctpp1, Ccnb2, Chchd4, Aifm1, Olfml2b, Acaa2, Bag1, Mybpc3, Arpc1a, H2az2, Mcm7, Lamp1, Gstp1, Rpsa, Glrx5, Gpx1, Sar1b, Timm10, Ube2s, Tacc2, Mcrip2, Psmd8, Ppib, Cuta,
Stmn1, Ift20, Myom1, Bex3, Ntn1, Apoo, C1qbp, Ndufv3, Sdhb, Psma4, Chchd2, Eif3f, Fez2, Uqcrc2, Hsp90ab1, Phax, Lmod3, Mcrs1, Cse1l, Psmc3, Cyba, Carns1, Pgam2, Gpx3, Sirt3,
Myl9, Rpl23, Pdhb, Gsta4, Dctn2, Ube2m, Sub1, Alpk2, Tnfrsf12a, Oaz1, Gcdh, Rps23, Ephx2, Cox8a, Sumo2, Cyc1, Abhd14a, Aamp, Ranbp1, Rpl27a, Hspd1, Rplp0, Bsg, Rasl11b, Ankrd1,
Stbd1, Psmb3, Bcam, Csrp3, Ndufb7, Cdc20, Hadh, Tcp1, Irx3, Mki67, Aurkaip1, Mif, Adh5, Smyd2, Lmod2, Tnni3, Rps3, Mrpl23, Ldhb, Etfb, Sap30, Mov10l1, Synpo2l, Ube2c, Ndufs1,
Hcfc1r1, Map1lc3a, Ndufs7, Eif3c, Fat1, Dpysl3, Cdc42bpb, Grpel1, Lclat1, Elp5, Sipa1l2, Cdca8, Csnk2b, Rpl41, Akip1, Bex4, Cfl1, Gpx4, Fastk, Psme1, Tnni1, Pebp1, Jagn1, Rpl7a, Atp5f1e,
Hprt1, Snrpg, Uqcrq, Cox6b1, Casq2, Chtf8, Cav3, Ndufs3, Bud31, Prpsap1, Eci1, Fam98b, Sdhd, Rpl18, Actc1, Lmcd1, Drg2, Atp5pf, Atp6v0e, Atp5f1d, Mrps12, Ndufs6, Rrad, Lxn, Snhg6,
Actn2, Nedd8, Mrps21, Snrpb, Etfa, Mrps26, Myl4, Vps28, Psmb6, Pgls, Ndufv1, Suclg1, Atp5mc1, Sptan1, Rabggtb, Pomp, Fitm1, Anp32a, Cdkn1c, Rpl28, Rps15a, Sdhc, Rps26, Ift43, Tnnt1,
Cks1b, Stub1, Pdcl3, Polr2b, Yeats4, Pln, Eno3, Tufm, Adprhl1, Cntd1, Slc25a11, Fxyd1, Hint2, Rpl36al, Aco2, Calm2, Mb, Cks2, Psmd4, Ybx1, Cited1, Erh, Ccn2, Tmem71, Fabp3,
Dmac1, Rps17, Nppb, Banf1, Mrpl43, Dynll1, Vdac2, Hspb2, Fig4, Ndufb9, Cct6a, Phb1, Rplp1, Higd2a, Romo1, Ap2s1, Cox5b, Vcp, Cd81, Ccna2, Ndufb3, Mrps18a, Mlip, Rplp2, Crtap,
Hspb1, Med21, Txn2, Timm23, COX8BP, Ech1, Wdr82, Cops6, Gpx7, Eef1a2, Myh7, Rpl35a, Ckmt2, Actr3b, Rpl18a, Tcap, Trim28, Rps15, Lonp1, Rack1, Ndufv2, Psmb5, Polr2c, Atp5mc3, Nr2f6,
Rpl12, Rpl11, Selenok, Timm13, Ufc1

Gene list: ESRRG DEFICIENCY MOUSE GSE8199 CREEDSID GENE 664
Study: GSE8199
